SIRPG
Homo sapiens, Harmonizome dataset LINCS L1000 CMAP CRISPR Knockout Consensus Signatures

signal-regulatory protein gamma. The protein encoded by this gene is a member of the signal-regulatory protein (SIRP) family, and also belongs to the immunoglobulin superfamily. SIRP family members are receptor-type transmembrane glycoproteins known to be involved in the negative regulation of receptor tyrosine kinase-coupled signaling processes. Alternatively spliced transcript variants encoding different isoforms have been described. [provided by RefSeq, Jul 2008] (NCBI Entrez Gene Database, 55423)

Link: https://ncbi.nlm.nih.gov/gene/55423
Set type: gene perturbation
Association: gene-gene associations by differential expression of gene A following perturbation of gene B
Measurement: gene expression by L1000 assay

Increased expression (245):
RPS4Y1, CASP2, CSTA, CHEK2, KRT14, SERPINB2, S100A9, GAPDH, DEFB1, EIF5A, ADM, KLK10, KLK11, CASP10, IFI6, GGH, SPRR1B, S100A8, RNASE6, SLPI, S100A2, CDH3, SPARC, CXCL8, TNNT1,
GPX2, SYNGR3, SPRR1A, PLA2G2A, G0S2, NPIPB3, IL1RN, MAFB, KRT13, KRT15, AURKB, PERP, TMEM45A, KRT6A, TBC1D9, CA12, KDM5D, RHOD, ISG15, CAV2, TOX, PTGER4, ANXA1, ALDH1A3, TCN1,
KRT17, COL3A1, EPHB2, THBS2, JUP, SPRR3, LCN2, SPRR2B, PUF60, ELK3, IFI27, ARHGAP29, EIF1AY, CLEC2B, PPL, XIC, KRT5, CLIC5, IFIT3, SAMSN1, NT5E, TYRP1, FCER1A, SLC31A2, UBA6,
ADGRG6, KRT6B, KRT23, TACSTD2, PI3, COQ8A, TGFA, PDZK1IP1, CHST15, TFPI2, SSR3, AKR7A2, TGM1, FGFBP1, THY1, VNN1, GINS1, TRMT2B, MB, PRUNE2, IFIT1, HBB, CYBB, MRPS16, F2RL1,
H1-2, GPX3, PTPRN2, PLAAT4, DPYD, AOC1, PLIN1, FABP1, MX2, FRMD4B, PLAU, TRIM29, QKI, DLK1, CDC20, ACKR3, CLINT1, LCP1, ALCAM, ARRB2, UGCG, NDFIP1, HERC6, IFI44, PADI2,
TMEM176B, GNG10, CFI, TMEM14A, GBP1, SLC6A14, CSF1R, CLDN1, PBX1, FAR2, CASP1, CDKN3, SNX7, CX3CR1, KRT16, SGK1, ZNF652, COLEC11, HNRNPL, VCAM1, BICC1, PNMA2, GJA1, COXFA4L2, NELL1,
C7, CA2, SERPINB3, MAGEA3, BST2, FEZ1, GUSBP3, MYO1B, CAV1, ATP10B, MT1F, EVI2A, ACTB, ASH2L, NRCAM, GPRC5A, CLTB, DCXR, S100A7, TSPAN8, RPA3, HELLS, KCNE4, PYCARD, PDGFRA,
NNMT, IRS1, HTRA1, MX1, RNASEH2A, CRYBG1, CALML3, TPM4, TDO2, MAGT1, ARID4A, LMNB1, XAF1, APOL1, TMEM176A, PLAAT3, HEPH, RNF125, PKP1, MARCHF1, LPAR1, POLE2, RHOBTB3, DMD, HSPA1A,
ENPP2, PLN, RND3, PRIM1, CLEC7A, TNFSF10, FCGBP, LXN, HOPX, AKR7A3, IVL, DHFR, VTCN1, ERLIN2, TFPI, BIRC5, OAS3, CYBA, KLK6, PDGFC, MEIS2, RCAN2, IPO13, GAS1, ADCY9,
CAPN1, NTAQ1, MS4A4A, SEMA3C, SLN, TMBIM1, HILPDA, GIMAP4, RARRES1, KCTD12, FOXC1, RSAD2, DPYSL3, LAPTM5, GPR65, CXCL14, PLOD2, SNX11, MS4A6A, PLEKHB1

Decreased expression (207):
AMDHD2, LTF, USP7, CPA3, SCGB2A2, PCP4, GPM6A, CNOT4, APOD, LCK, SIRT3, NEBL, STK26, SLC26A3, TIMM22, MET, MBD1, DNAJC12, DSP, GABRP, AGR2, CRISP3, MICAL2, SCGB1D2, GPM6B,
PCSK1, ATP8A1, SORBS2, ZC3HAV1, INHBA, MGP, CD8A, DACH1, GPR183, PRKCA, SRD5A1, GPNMB, GNAS, HOXC10, YBX3, EIF5B, CHAC1, POU2AF1, SMAD7, NUPR1, GADD45A, RUBCNL, SPOCK2, DNAJC2, TPSAB1,
HPGD, STC1, TOX3, SPON1, FABP7, DEFA5, CUX1, C8orf33, TNC, CYP1B1, DUSP2, CCR7, CCL4, POLG2, ESR1, ZDHHC6, MYB, USP47, GRIA2, ISG20, ELAPOR1, LRRFIP1, GSPT1, A2M, EGR3,
PAX5, FNDC3B, MYO6, AQP4, ITM2A, CXCL13, SCG5, CYFIP2, SCGB1A1, TIMM17B, PDLIM4, PCCA, ASNS, EPS8, CCL20, CHGB, DBN1, HMOX1, FOXG1, SLC7A11, KANK1, TMEM158, NFATC3, COL1A2, KCNN2,
PLP1, EMP2, RGS1, EIF6, CST6, DLX5, KRT20, CD55, CLDN4, SWAP70, MMP7, EPHX2, TM4SF1, TCL1A, RRAGC, S100P, CD79B, NES, AMPH, BTG1, GNA11, SFTPA2, ALDH1A2, TGFBI, ORM1,
TFF3, TBL1X, H2BC12, KLHL21, CD200, GARS1, MUC2, SI, ITK, PCK2, LRRN3, POLR2D, JAK1, SORL1, C3orf52, ARL4A, AKAP9, CLGN, KRT19, LGR5, CACNA2D2, SLC38A1, TRAT1, RHCG, SEC62,
FIS1, CLCA1, NDUFS2, TACC2, MAOB, SERPINB9, LPXN, TGM2, PDCD4, CLCN7, RSRC2, JCHAIN, CCL19, TAOK3, CACNB2, NTRK2, HSPH1, CHI3L1, SPINK4, HOXC6, LDLRAD4, CRABP2, EGR2, CD69, BAZ2A,
ACTC1, CLDN3, TNFRSF12A, ECI2, SOSTDC1, RAP2A, FXR1, PITPNC1, AKT3, EYA2, DNMT3A, TMC5, FAM117A, CTNNA2, CDH17, SFRP1, WT1, MAGED1, CTSA, MAMLD1, CACNA1D, COBL, VPREB3, SERPINI1, IL6,
CHMP4A, ADCY2, PILRB, GIMAP6, CUL3, UXT, WASL
